Organism: Homo sapiens
Source: DSigDB
Evidence: expression signature from Connectivity Map microarrays

Down in HL60 cells (1):
HDAC9

Up in HL60 cells (38):
- ACTG1P4 (actin gamma 1 pseudogene 4)
- AMY1A (amylase alpha 1A)
- AMY1B (amylase alpha 1B)
- AMY1C (amylase alpha 1C)
- AMY2A (amylase alpha 2A)
- AMY2B (amylase alpha 2B)
- AXL (AXL receptor tyrosine kinase)
- CCL20 (C-C motif chemokine ligand 20)
- CD86 (CD86 molecule)
- DOCK4 (dedicator of cytokinesis 4)
- FTH1 (ferritin heavy chain 1)
- FTH1P5 (ferritin heavy chain 1 pseudogene 5)
- GABARAPL1 (GABA type A receptor associated protein like 1)
- GABARAPL3 (GABA type A receptor associated protein like 3 (pseudogene))
- IER3 (immediate early response 3)
- IL1B (interleukin 1 beta)
- IL24 (interleukin 24)
- INHBA (inhibin subunit beta A)
- KYNU (kynureninase)
- MAFB (MAF bZIP transcription factor B)
- NR4A2 (nuclear receptor subfamily 4 group A member 2)
- NT5E (5'-nucleotidase ecto)
- PLSCR1 (phospholipid scramblase 1)
- PPP1R16B (protein phosphatase 1 regulatory subunit 16B)
- PTGS1 (prostaglandin-endoperoxide synthase 1)
- PTGS2 (prostaglandin-endoperoxide synthase 2)
- RGS1 (regulator of G protein signaling 1)
- RGS13 (regulator of G protein signaling 13)
- RGS16 (regulator of G protein signaling 16)
- SAT1 (spermidine/spermine N1-acetyltransferase 1)
- SDC2 (syndecan 2)
- SGK1 (serum/glucocorticoid regulated kinase 1)
- SKIL (SKI like proto-oncogene)
- SLC2A3 (solute carrier family 2 member 3)
- THBS1 (thrombospondin 1)
- TIMP1 (TIMP metallopeptidase inhibitor 1)
- TMEM158 (transmembrane protein 158)
- TREM1 (triggering receptor expressed on myeloid cells 1)

Down in PC3 cells (7):
ADRB2, AMIGO2, CCN1, CCN2, NPY1R, SERPINE1, SMAD3

Up in PC3 cells (42):
GRAMD1B, AVPI1, PMP22, STC1, MAP7, CXCL2, IL11, MOB3B, CTH, GK, PITPNC1, AQP3, LYPD3, SH2D2A, SMOX, SLC7A5, CHMP1B, CREM, PTHLH, IL33R, CEMIP, ABCA1, PLCL2, GPRC5A, ITPR1,
CD55, PTGES, BCL2A1, SERPINB5, TGFB2, CXCL3, AKAP12, DUSP1, HBEGF, DMBT1, TM4SF1, CSGALNACT1, ISG20, SERPIND1, FA2H, ACKR3, EPAS1

Compound: clenbuterol
